Set: BRD-K73515365
Species: Homo sapiens
Database: Harmonizome dataset LINCS L1000 CMAP Chemical Perturbation Consensus Signatures
Set type: small molecule perturbation
Association: gene-small molecule associations by differential expression of gene following small molecule perturbation
Measurement: gene expression by L1000 assay

Increased expression (39):
HS2ST1, TGFBR2, CPOX, ZNF816, CTRC, KCNJ9, ARID5B, GJD2, TMC6, RAB3IL1, OR1D2, SLC52A1, TRPV2, LOC100130331, CAMK2N1, HTR1B, CA8, KIR2DL1, TWIST1, TNK1, STC1, SIGIRR, NOS1AP, GPR52, QDPR,
SLC8A2, ZNF280A, MYLK3, CACNG1, PUS7L, S100G, GABRB2, GRM3, CHST4, FCMR, ITFG1, PDE4DIP, SPDEF, CCL27

Decreased expression (45):
- PAICS (phosphoribosylaminoimidazole carboxylase and phosphoribosylaminoimidazolesuccinocarboxamide synthase)
- TCF7L2 (transcription factor 7 like 2)
- BUB1B (BUB1 mitotic checkpoint serine/threonine kinase B)
- TBP (TATA-box binding protein)
- ADA (adenosine deaminase)
- GIMAP6 (GTPase, IMAP family member 6)
- POLR1C (RNA polymerase I and III subunit C)
- AOC3 (amine oxidase copper containing 3)
- ACRV1 (acrosomal vesicle protein 1)
- ITIH3 (inter-alpha-trypsin inhibitor heavy chain 3)
- CDK16 (cyclin dependent kinase 16)
- SERPING1 (serpin family G member 1)
- MMRN2 (multimerin 2)
- XIAP (X-linked inhibitor of apoptosis)
- TACC1 (transforming acidic coiled-coil containing protein 1)
- PNKP (polynucleotide kinase 3'-phosphatase)
- TRAPPC12 (trafficking protein particle complex subunit 12)
- RERGL (RERG like)
- JADE3 (jade family PHD finger 3)
- NFATC4 (nuclear factor of activated T cells 4)
- ZBED2 (zinc finger BED-type containing 2)
- USP16 (ubiquitin specific peptidase 16)
- NR1H3 (nuclear receptor subfamily 1 group H member 3)
- SEPHS1 (selenophosphate synthetase 1)
- ZNF710 (zinc finger protein 710)
- LILRB2 (leukocyte immunoglobulin like receptor B2)
- NAA35 (N-alpha-acetyltransferase 35, NatC auxiliary subunit)
- EXOC7 (exocyst complex component 7)
- CHERP (calcium homeostasis endoplasmic reticulum protein)
- LYZL6 (lysozyme like 6)
- ANKS1A (ankyrin repeat and sterile alpha motif domain containing 1A)
- TSHR (thyroid stimulating hormone receptor)
- NAB1 (NGFI-A binding protein 1)
- PPAT (phosphoribosyl pyrophosphate amidotransferase)
- CHAT (choline O-acetyltransferase)
- KCTD12 (potassium channel tetramerization domain containing 12)
- DRD2 (dopamine receptor D2)
- TIE1 (tyrosine kinase with immunoglobulin like and EGF like domains 1)
- USE1 (unconventional SNARE in the ER 1)
- MFAP5 (microfibril associated protein 5)
- ESF1 (ESF1 nucleolar pre-rRNA processing protein)
- PDE9A (phosphodiesterase 9A)
- CLIC5 (CLIC family member 5)
- NFKBIB (NFKB inhibitor beta)
- VPS28 (VPS28 subunit of ESCRT-I)
